Bromodomain Inhhibitor Genetically Non-Small GSE114601 1
Mus musculus, Enrichr library RNAseq Automatic GEO Signatures Mouse

Study: GSE114601
Set type: genes differentially expressed between conditions of a GEO RNA-seq study

Up-regulated or higher (250):
Scn8a, Spry1, Pcmtd2, Crcp, Slc16a12, 2900026A02Rik, Ube2v1, Plekhg3, Chchd2, R3hdm4, Tpd52, Klf4, Gpsm2, Ugt1a6b, RP23-402O17.1, Cdk6, Atp5if1, Srd5a1, Pard6b, Cfap61, Alpi, Txndc17, Ephx2, Ift70b, Tsku,
Adi1, Rnf135, Serinc3, Gm6166, Dsg2, Rab11fip4, Nanp, Gm12896, Slc39a1, Mrps23, Fabp5, Ankrd50, Pecam1, Scgb1a1, Mybbp1a, B4galt4, Kcne3, Gcfc2, Cyp2s1, Smim10l1, Sack1h, Tmem213, S100a11, Mrpl24, Cat,
Slc10a5, Sfr1, Lcmt2, Noxo1, Aldh1a1, Cpt1a, Sgms2, AI661453, Drc12, Eps8l2, Zfp507, Tnfrsf22, Prag1, Atp6-ps, Golm1, H2-Eb1, Sack1f, Msln, Tlr6, mt-Atp8, Bpnt1, Gle1, Pttg1ip, Muc17, Mrpl14,
Gm2427, Plat, Gpa33, mt-Nd1, Dlgap1, Cyp2d26, Dcbld1, Kif26a, Depp1, B4galt6, Gm28661, Arhgap40, C1qtnf6, Mrfap1, Pcyox1, Prrx2, Acp6, Tmt1b, Dnah6, mt-Nd5, Psca, Gm28437, Frrs1, Mindy1, Gcnt3,
Rnh1, Tcn2, Flt1, Cd93, Prox1, Lad1, Lypd1, Slc35e3, Elp2, Aim2, Rps23-ps1, Ptprz1, Ssr2, Pla2g12a, Ndufb5, Serpina3n, Mief2, Gldc, Pid1, Card6, St3gal5, Col4a1, Bri3bp, Retreg1, Zfp239,
Atad5, Mfge8, Pofut1, Fermt1, Cd24a, Ltbr, Klf3, Spint1, Proser2, Pakap, Grip2, Coa5, Atp5pb, Cyp4f13, Rpl31-ps8, Suox, 2200002D01Rik, mt-Nd4l, Aldh3b1, Jcad, Dnah10, Ints12, Ndufc1, Plce1, Liph,
Ikbke, Cnot12, Sdcbp2, Pxdn, Myo15b, Cfap210, Lrrc71, Bche, Mfhas1, Hif3a, Camk1d, Cacna1b, Tm7sf3, Ociad1, Cdca7, Dnah3, Tspan8, Pmaip1, H2-T23, Gm12895, Trim25, Scamp4, Swi5, Rpl28-ps1, Gsta4,
Mims2, Dnttip2, Nectin2, H2-T22, Mrps2, Ccdc92, Golph3l, S100a1, mt-Nd4, Eya4, S100a8, C1galt1, Trim56, Tmc4, Casp3, Baiap2l1, Rbm47, Tm4sf1, Fosl1, Gkn2, Eps8l3, Cox6a1, Adamtsl4, Fam234b, Ptpn13,
Sppl2a, Gm17538, Zfp1009, Hilpda, Tmem252, Gstm3, Slc5a3, Ptges, mt-Nd2, Cdhr2, GM26602, Aprt, Nudt19, Casp6, Rrh, Nipsnap1, Dennd5b, Muc5b, Pxmp4, Thpo, Hydin, Zfand1, C1qa, Atp5mf, mt-Co1,
Glmp, Etl4, Zfp217, Gucy1a1, Adamts5, Cacnb2, mt-Cytb, Pgrmc2, Mims1, Ednra, Peg3, 9530068E07Rik, Icam2, Gm20696, Cox15, Yipf2, Plekhb2, Misp, mt-Nd6, Gpr107, Cst3, Sema7a, Onecut2, Scara3, Bend3

Down-regulated or lower (250):
9130213A22Rik, Abcd4, Acta2, Actb, Adamts6, Adcy3, Adcy7, Adgrl1, Adora2b, Ago1, Ago3, Ahcy, Alox5, Anxa11, Arhgap10, Armc8, Atg3, Atp11c, Atp6v0d2, Atxn1, Bin2, Bmp1, Bmp5, Braf, Brd7,
Btg3, Btk, C6, Cadm1, Cadm4, Cadps2, Camk2n2, Camta1, Carnmt1, Cask, Cbfb, Ccdc88a, Ccnc, Cd74, Clpx, Col16a1, Col1a1, Col4a5, Col4a6, Copz2, Cpeb3, Cpne2, Cpq, Csgalnact2, Csnk2a2,
Ctnnd2, Ctps1, Cyp21a1, Dcaf10, Dmxl2, Dock11, Dock2, Dynll1, Egfl6, Egln1, Egr1, Epha7, Eri3, Exoc1l, Exosc7, Faf1, Fam25a, Fam98a, Fgd1, Fkbp15, Fmnl1, Foxj2, Foxp2, Fus, Gabarapl2,
Rgs16, Gk, Gm10052, Gm12715, Gm12918, Gm13331, Gm13991, Gm14117, Gm17082, Gm18733, Gm20517, Gm21182, Gm527, Gm5578, Gm6254, Gm6741, Gm7180, Gm7809, Gphn, Greb1l, H2-Aa, H2-Ab1, H2-Q1, H2-Q2, H2-T11-ps,
H2-T25, H2ac10, H2ac13, H2ac15, H2ac23, H2ac6, H2ac8, H2bc14, H2bc24, H2bc3, H2bc6, H2bc8, H3c3, H3c6, H3c7, H4c1, H4c11, H4c17, H4c2, H4c3, H4c4, H4c6, H4c8, Hc, Hcar2,
Hck, Hmgxb4, Hsf4, Igsf9b, Il17ra, Insyn1, Ints6l, Ipo13, Irx1, Jun, Jund, Kcna3, Kcnc3, Kcnk2, Klhl7, Kpna1, Large1, Lgi2, Lrrc52, Ly6c2, Mafb, Malt1, Map3k7, Mapkapk3, Mast2,
Mfsd2a, Mgrn1, Mitf, Mme, Msantd2, Msh5, Mt2, Mtfr1l, Myo1f, Myo3b, Myo5a, Nbea, Nectin1, Nectin4, Nfia, Nfix, Nfyc, Nkd1, Nkx2-1, Npr1, Npr2, Nrn1, Nsf, Ntm, Olfm1,
Osbpl9, Parp8, Pcf11, Pcyt1a, Pde1b, Pde8b, Pdk3, Pgm2, Phf20l1, Phka1, Pi4k2a, Plcb2, Plekhm2, Pnisr, Ppp1r14c, Prdm16, Prkaca, Prnp, Ptma, Rab11b-ps2, Rab15, Rasa4, Rasgef1a, Renbp, Rims1,
Rnf11, Rnf19b, Rpl11, Rps18-ps3, Rspry1, Sfpq, Shtn1, Slain1, Slc16a2, Slc1a3, Slc25a35, Slc66a2, Slc8a1, Sntb1, Snx2, Snx29, Son, Xdh, Srsf6, Ssbp2, Stk10, Syn1, Tbc1d8b, Tesk1, Tfec,
Tgfbi, Thbs1, Tma7, TMEM28, Tmem42, Tom1, Tpm1, Tpm2, Trim62, Uba5, Ubc, Ubp1, Unc45a, Virma, Wdfy2, Wwp1, Xpr1, Ythdf2, Zdhhc18, Zfp362, Zfp503, Zmat4, Znrf1, Zswim5, Zxda
